Organism: Mus musculus (genes given as human orthologs)
Source: Harmonizome dataset RummaGEO Gene Perturbation Signatures
Set type: gene perturbation
Association: gene-gene perturbation associations by differential expression of genes across RNA-seq samples from NCBI GEO
Measurement: gene expression by RNA-seq

Increased expression (1328):
AACS AAGAB AAK1 ABCA2 ABCB1 ABCB9 ABCF2 ABHD2 ABI3BP ABTB2 ABTB3 ACAA2 ACACB ACAP1 ACOX1 ACOXL ACP5 ACSL4 ACTN1 ACTR3 ACTR8 ADAD1 ADAM10 ADAM19 ADAP1
ADCK1 ADCY6 ADCY7 ADD3 ADGRB2 ADGRE1 ADGRE5 ADGRG5 ADO ADRB2 AEBP2 AFG2B AFMID AGGF1 AGO2 AHCYL2 AHNAK AIF1 AKIRIN1 AKNA AKR1B1 AKT2 ALDH5A1 ALDH7A1 ALDOA
ALG1 ALG11 AMFR AMOT AMPD1 AMZ1 ANKHD1 ANKIB1 ANKMY2 ANKRD11 ANKRD44 ANPEP ANTXR2 ANXA4 ANXA6 AOAH AP5B1 APBB1IP APEH APOBEC3H APOBR APPBP2 APPL2 ARAP2 ARAP3
ARFGAP1 ARFGEF1 ARHGAP26 ARHGAP30 ARHGAP45 ARHGAP5 ARHGAP6 ARHGDIB ARHGDIG ARHGEF1 ARHGEF18 ARHGEF2 ARHGEF25 ARHGEF3 ARHGEF40 ARHGEF6 ARID1A ARID3B ARID5A ARL4C ARL4D ARL5A ARL5C ARL6IP5 ARMC2
ARMC7 ARRB1 ARRDC2 ARRDC4 ARRDC5 ARSB ARVCF ASB2 ASPRV1 ATE1 ATF7IP ATG2A ATP11B ATP1B1 ATP2B4 ATP6V0A2 ATP6V1H ATP8B2 ATP8B4 ATPAF1 AXIN1 B2M B3GALNT2 B3GNT5 B3GNT7
B3GNT9 B4GALNT1 B4GALT1 B4GALT5 B4GALT7 BACE1 BAIAP3 BCL11B BCL3 BCL7B BCL9L BEND4 BFAR BICDL1 BICRA BIN2 BIRC2 BIRC6 BLTP1 BLTP3B BMP7 BRPF3 BRWD1 BSCL2 BSDC1
BTG1 BTLA BYSL C16orf54 C19orf12 C1GALT1 C1orf21 C1QA C1QC C21orf91 C2CD2 C3orf38 CA2 CAB39 CABLES1 CACNB4 CADM1 CADM4 CALHM2 CAMK2B CAMK2G CAMSAP2 CAMTA1 CAND2 CANT1
CAP1 CAPN3 CAPZA1 CAPZA2 CARD11 CASZ1 CBFA2T3 CBL CBR3 CBX6 CBX7 CCDC102A CCDC137 CCDC6 CCDC69 CCDC88C CCDC92 CCL5 CCND3 CCNQ CCR3 CCR9 CD160 CD164 CD19
CD2 CD207 CD22 CD226 CD244 CD36 CD38 CD44 CD47 CD48 CD52 CD53 CD63 CD7 CD72 CD74 CD79A CD79B CD82 CD84 CD8A CD93 CDC42 CDC42EP3 CDC42SE2
CDC50A CDCA4 CDCA7L CDIPT CDK12 CDK5RAP3 CDR2L CEBPD CELF1 CELSR1 CEP152 CFP CHD2 CHD3 CHD7 CHD8 CHPT1 CHRNB1 CHST11 CHST15 CHSY1 CHUK CIPC CLPTM1L CLSTN1
CLTA CLU CNGA1 CNN2 CNOT6L CNP COL23A1 COPG1 COX6A2 COX6B2 CPNE1 CPNE7 CPXM1 CRACDL CRACR2A CRBN CREB1 CREBBP CREBL2 CREBRF CRHBP CRIM1 CRLF3 CRTAM CRTC2
CRTC3 CST7 CSTF2T CTSD CTSH CTSL CTSO CTSS CTSW CUL3 CUL7 CXCL9 CXCR3 CXCR4 CXCR6 CXorf38 CYB561D2 CYBB CYBC1 CYLD CYRIA CYRIB CYSLTR2 CYTH1 DAPK2
DAZAP2 DBN1 DCAF4 DCHS1 DCLRE1B DCP1A DCTN6 DDA1 DDB2 DDC DDX20 DDX24 DDX25 DDX31 DDX6 DEF6 DEGS1 DENND1B DENND2D DENND3 DENND4A DGKA DGUOK DHRS7 DISC1
DLG1 DLG4 DLG5 DLK2 DMRTA1 DMTF1 DNAAF11 DNAH17 DNAJA1 DNAJA4 DNAJC15 DNAJC5 DNHD1 DOCK10 DOCK2 DOCK9 DOP1B DPY19L1 DSCAM DSE DTX1 DUSP11 DUSP6 DUSP7 DYRK1A
DYRK2 E2F4 EBF4 EDEM1 EFEMP2 EFHD2 EFR3A EHBP1L1 EHD1 EHD3 EHMT2 EID2 EID3 EIF4B EIF4E2 ELF1 ELL2 ELOVL5 ELOVL7 EMC1 EMC2 EMID1 EMILIN2 EML5 ENPP4
ENPP5 ENTREP3 EOMES EPB41L2 EPB41L5 EPHA7 EPSTI1 ERC1 ERO1B ESYT2 ETS1 ETV3 EVI2B EVL EXOC3L2 EYA2 EZR F2R F2RL2 FAM107B FAM111A FAM117A FAM120B FAM204A FAM234A
FAM241A FAM78A FAM78B FASLG FBRS FBXL14 FBXL4 FBXW4 FBXW5 FCER1G FCER2 FCGRT FCHO2 FCHSD2 FCMR FCRLA FGF11 FGF13 FGFR1OP2 FGR FILIP1L FKBP10 FKRP FLI1 FLOT1
FNBP1 FOXJ2 FOXJ3 FOXO1 FOXP1 FPGT FRMD4B FRMD8 FSCN1 FSTL1 FYN G0S2 GAA GAB2 GAB3 GABRR2 GADD45G GALNT10 GARIN3 GAS7 GBE1 GDAP2 GDF1 GDF11 GGACT
GGCT GGPS1 GIMAP4 GIMAP8 GLIPR2 GLS GMFG GMNN GNE GNG2 GNG3 GNPTG GOLGA4 GOLM1 GOSR1 GPAT3 GPCPD1 GPR132 GPR15 GPR160 GPR171 GPR174 GPR18 GPR183 GPR55
GPR65 GPRASP1 GPRASP2 GPRIN3 GPS2 GRAMD2B GRAMD4 GRAP2 GRIA3 GRIK5 GRK2 GRWD1 GSAP GZMB GZMM H6PD HAAO HADHB HCLS1 HCN4 HCST HDAC4 HDAC7 HDHD5 HECA
HECTD1 HELZ2 HERC3 HERPUD1 HEYL HFE HFM1 HHEX HIC1 HID1 HIPK1 HIPK3 HLA-DMB HLTF HMOX1 HOPX HPGD HPN HRH2 HSD11B1 HSF1 HSH2D HUWE1 ICAM1 ICOSLG
IDS IER3 IER5 IFI27L2 IFI35 IFITM10 IFNAR2 IFNG IFNGR1 IGF2 IGF2BP1 IKZF3 IL10RA IL10RB IL12RB2 IL15 IL15RA IL16 IL18R1 IL18RAP IL1B IL2 IL21R IL27RA IL2RB
IL2RG IL4R ILF2 INKA1 INO80D INPP5D INTS7 IQGAP2 IQSEC1 IRAK1 IRAK4 IRF1 IRF2BPL IRF5 IRF7 IRF8 IRF9 ISCA1 ITCH ITGA1 ITGA2 ITGA4 ITGA5 ITGAD ITGAL
ITGAX ITGB1 ITGB2 ITK ITPK1 ITPR2 ITPR3 ITPRID2 ITPRIP ITSN2 JADE2 JAK1 JAK3 JDP2 KAT6A KATNB1 KBTBD11 KCNA2 KCNC1 KCNH3 KCNJ8 KCNK5 KDM3B KDM4D KDM5A
KIAA0040 KIAA1671 KIAA2013 KIF13B KIF21B KIFC3 KLF3 KLF6 KLHDC1 KLHDC7B KLHL21 KLHL22 KLHL42 KLHL6 KLK8 KLRK1 KMT2A KMT2D KPNA1 KRABD3 LAMB3 LAMC1 LAPTM5 LARP1 LARP4
LARS2 LAX1 LBR LCK LDB1 LDLRAP1 LEPROTL1 LFNG LGALS3BP LGALS8 LIMD1 LIME1 LNPEP LOC728743 LPGAT1 LPXN LRATD2 LRCH3 LRIG2 LRRC17 LRRC42 LRRC47 LRRK1 LRRN4 LSP1
LTA LTA4H LTB LTB4R LY6E LY75 LY9 LYST MACF1 MACIR MAD2L1BP MADD MAEA MAF MAGED1 MAGOHB MALT1 MAML2 MAN1A1 MAN2A1 MAP1S MAP2K1 MAP3K1 MAP3K3 MAP3K8
MAP4K2 MAP4K5 MAP7D1 MAPK1IP1L MAPK8IP1 MARCO MARF1 MARK2 MARK4 MAST3 MAT2A MAU2 MBD2 MBLAC2 MBNL1 MBP MCAM MCTP2 ME2 MED10 MEF2A MEF2C MELTF MEN1 METTL23
MFSD1 MGAT1 MGAT2 MGAT4A MIB2 MICAL2 MICALL1 MIDEAS MIF4GD MINDY2 MINK1 MITD1 MKNK2 MLXIP MLXIPL MLYCD MMP17 MOB3A MOB3B MON1B MORF4L1 MOV10 MPP1 MPPE1 MRAS
MRM1 MRTFA MS4A2 MTA3 MTMR12 MUC1 MVD MX1 MYADM MYL12B MYLIP MYO1F MYO1G MYO5B MYO6 MZB1 N4BP2L1 NAA30 NABP1 NAPG NBDY NBEAL2 NCALD NCF1 NCK1
NCOA4 NCR1 NDRG3 NEDD4L NEDD9 NFATC2 NFIA NFIL3 NFKB2 NFKBID NFKBIE NGFR NHERF1 NKG7 NLRC5 NMI NOD1 NOP53 NOTCH1 NOTCH3 NPC1 NR1D1 NR1D2 NR2C2 NR3C1
NR6A1 NSD1 NUB1 NUMB NUP210 NUS1 OR10X1 OR6J1 OSBPL3 OSBPL6 OSTF1 OTULINL OXR1 P4HA1 PADI2 PAF1 PALM2AKAP2 PAQR9 PARK7 PARP10 PARP16 PARP8 PAX5 PCBP2 PCED1B
PCIF1 PDCD4 PDCD6IP PDE1A PDE2A PDE3B PDE7A PDGFB PDK1 PDRG1 PDXK PDZD8 PDZK1 PEA15 PEAK1 PEDS1 PELO PEPD PFKP PGGT1B PGLYRP1 PGLYRP2 PHF1 PHF13 PHF19
PHF21A PIANP PICALM PIK3AP1 PIK3C3 PIK3R1 PIK3R5 PIP5K1A PIP5K1C PIR PITPNC1 PITPNM1 PKD1 PKN1 PKNOX1 PLAUR PLBD1 PLCB2 PLCG2 PLD2 PLD4 PLEK PLEKHA2 PLEKHA3 PLEKHB2
PLEKHF1 PLEKHG3 PLEKHG5 PLEKHJ1 PLEKHO2 PLIN3 PLS1 PLTP PMEPA1 PMM2 PNRC2 POFUT4 POLE4 POU3F2 POU6F1 PPM1H PPM1J PPM1M PPP1R12A PPP1R13B PPP1R14C PPP1R18 PPP1R9B PPP2R5A PPP3CA
PPP3CC PPP3R1 PPP6R1 PRAG1 PRDM11 PREX1 PRF1 PRKAA1 PRKAB1 PRKCB PROX2 PRPSAP1 PRR13 PRR36 PRRC2B PRSS12 PRXL2C PSAP PSMB10 PSMB9 PSME1 PSME2 PSTPIP1 PTBP3 PTDSS2
PTGDR2 PTGER4 PTH1R PTK2B PTK7 PTP4A2 PTP4A3 PTPN1 PTPN18 PTPN2 PTPN22 PTPN4 PTPRC PTPRE PTPRO PTTG1IP PURA PUS3 PVRIG PXDC1 PXMP4 PXN PXYLP1 RAB11A RAB20
RAB7A RAB7B RAB8A RAB8B RAB9B RABAC1 RAC2 RACGAP1 RAE1 RAP1B RAPGEF6 RARG RASAL3 RASGRF2 RASIP1 RASL12 RASSF1 RASSF2 RAVER1 RBL2 RBM43 RBM5 RCBTB2 RCN3 RCSD1
RECK RELB RELT RERE REXO1 REXO2 RFLNB RFX5 RGS1 RGS11 RGS3 RHOC RHOF RHOQ RIC8A RIGI RIN3 RINL RIOK1 RIPK2 RIPOR1 RIPOR2 RIPOR3 RLIM RNASET2
RNF125 RNF13 RNF130 RNF138 RNF166 RNF167 RNF185 RNF19B RNF2 RNF6 RNPEP ROCK2 RORC RPGR RPGRIP1 RPL13 RPL18A RPL8 RPS6KA1 RRAGD RRAS2 RREB1 RRM2B RTP4 RUNDC3B
RUNX2 RUNX3 RUSC1 RXRA S100A9 S1PR1 S1PR2 SACM1L SAMD3 SAP130 SARAF SASH3 SAXO6 SBDS SBK2 SCAMP4 SCIMP SCLY SEC24C SECISBP2L SEH1L SELL SELPLG SEMA4A SEMA4C
SEMA4D SEMA4G SEPTIN1 SEPTIN4 SEPTIN6 SERINC3 SESN3 SETD7 SETX SFT2D1 SGPL1 SGPP1 SH2B3 SH2D1A SH2D2A SH2D3C SH3BGRL3 SH3BP1 SH3BP5 SH3KBP1 SH3RF1 SHANK3 SHISA5 SHOC2 SIDT1
SIPA1 SIT1 SKAP1 SLA SLA2 SLAMF7 SLAMF8 SLC12A7 SLC16A5 SLC17A9 SLC18A2 SLC20A1 SLC25A28 SLC25A36 SLC25A53 SLC27A6 SLC2A3 SLC37A1 SLC39A4 SLC39A6 SLC40A1 SLC43A1 SLC43A2 SLC44A1 SLC4A9
SLC61A1 SLC75A1 SLC8B1 SLC9A5 SLC9A6 SLC9A7 SLCO3A1 SMAD3 SMAP2 SMARCA1 SMARCA2 SMARCD2 SMC5 SMCHD1 SMG1 SMIM3 SMNDC1 SMPD2 SMU1 SNAI3 SNAP23 SNRK SNRPA SNTB1 SNTB2
SNX10 SNX4 SOAT2 SORL1 SOX1 SP100 SP2 SPATA13 SPATA2L SPATA6 SPHK2 SPI1 SPIB SPIC SPICE1 SPIRE1 SPOCK2 SPPL2B SPPL3 SPRTN SPRYD3 SPSB1 SPTLC2 SQSTM1 SRP68
SRPK1 SRSF12 SS18 SSBP4 SSH2 ST3GAL6 ST6GALNAC4 ST7L ST8SIA4 STARD10 STARD3 STAT1 STAT4 STAT6 STIM2 STING1 STK10 STK4 STRIP1 STX2 STYK1 SUB1 SUCLA2 SUGT1 SULF2
SUPT5H SURF1 SUSD6 SYNE2 SYTL2 SYTL3 TAB1 TACC1 TADA2B TAF4B TAF9B TAFA3 TAGLN2 TANC1 TAP1 TAP2 TAPBP TAPBPL TASL TASP1 TBC1D10C TBC1D20 TBC1D22B TBC1D9B TBKBP1
TBX21 TBXA2R TCF12 TCP11L2 TCTN2 TDRD9 TEF TENT5A TESPA1 TEX14 TFE3 TGDS TGFBR1 TGFBR2 THADA THEMIS THTPA THUMPD3 THY1 TIPE2 TK2 TLE3 TLE4 TLR2 TLR9
TM6SF1 TM9SF2 TMEFF1 TMEM176A TMEM176B TMEM217 TMEM229B TMEM243 TMEM245 TMEM37 TMEM51 TMEM71 TMX4 TNFAIP8 TNFRSF13B TNFRSF1A TNFRSF25 TNFSF14 TNK2 TNKS2 TOMM34 TOR4A TPBGL TPCN1 TPM2
TPRA1 TPST2 TRAF1 TRAF3IP2 TRAF3IP3 TRAF4 TRAF5 TRAM1 TRAPPC8 TREX1 TRIM13 TRIM35 TRIM56 TRIM65 TRIM8 TRIP11 TRIP12 TRPC4AP TSC22D3 TSGA10 TSPYL4 TSR3 TTC7A TUFM TUT4
TWF2 TXK TXNIP TXNRD1 TYROBP UBA7 UBAC2 UBASH3A UBE2F UBE2G2 UBE2H UBE2V1 UBL3 UGCG UHMK1 UMAD1 UNC119B UNC5CL UNC93B1 UPF1 USP12 USP2 USP24 USP25 USP48
UTF1 UTRN VANGL2 VARS1 VAV1 VAX2 VCAM1 VIRMA VPS11 VPS13A VPS26C VPS28 VPS37B VRK1 VSIR VTI1B WBP2 WDR1 WDR37 WDR45B WDR82 WDR86 WIPF1 WNK1 WSB2
WWP1 XAF1 XYLT2 YPEL1 YTHDF3 ZAP70 ZBTB20 ZBTB25 ZBTB37 ZBTB8A ZC3H10 ZC3HAV1 ZCCHC18 ZCCHC2 ZCCHC7 ZDHHC18 ZFAND3 ZFP36L2 ZNF296 ZNF385A ZNF512 ZNF592 ZNF652 ZNFX1 ZNRF2
ZNRF3 ZSWIM1 ZYX

Gene set: GSE149943_1_v_0_cd8a_mouse
ielp ctrl replicate strain c57bl/6 thymus thymic iel precursors (ielp) population tcrb+cd4 cd8a cd5hi cd122+h 2kb+ cd44 pd 1hi cd4 cre lrffl/fl vs cd8aa splenocytes ko replicate strain c57bl/6 population cd45+tcrb+cd4 cd8a+cd8b cd4 cre+ lrffl/fl spleen (RummaGEO, )
Study: GSE149943
Link: https://rummageo.com/term-search?q=GSE149943
